Rif1 KD mouse GSE55129 sample 270
Mus musculus, Enrichr library Gene Perturbations from GEO

Study: GSE55129
Set type: genes differentially expressed after knockdown, knockout, mutation or overexpression of the named gene
Resource: http://www.ncbi.nlm.nih.gov/geo/

Up-regulated or higher (327):
Dppa2, Snrpd2, Bzw1, Adipor1, Msantd5f10, Mkrn1, Vcp, Rbms1, Rps11, AF067061, Spry2, 2210409E12Rik, Tspan6, Tcstv2c, Manf, Cyct, Esd, Tusc1, H4c2, Ciao2b, Fabp5, Polr2a, Psma5, Sat1, 3930401B19Rik,
Cox6a1, Id1, Laptm4a, Krt8, Psmb3, Snrpg, Myadm, Akr1b1, Mdh1, Tnfrsf12a, Thbs1, Ndufb7, H3f3b, Mylpf, Klf6, Serpinh1, Cdkn1a, Creld2, Anxa3, Lefty1, Magoh, Junb, Pdia3, Crip1, Ywhab,
Hsp90b1, Myl12a, Slc2a3, Lefty2, Eif3i, Krt18, Gm9790, Magohb, LOC100045866, Hmgn3, Gm10221, Fh1, Tmem165, Tmsb10, Selenow, Capn2, Pdpn, Rheb, S100a11, Rps27l, Fam53c, Phlda3, Psmd1, Mrpl16, Hsp90ab1,
Cnn2, P4hb, Dazl, Gm13043, BC094435, Vim, Ccn2, Tcstv1a, Ndufa12, Anxa1, Tpm4, Xlr3b, Gtf2b, Arpc3, Myh9, Gsn, Stmn1, Hnrnpa2b1, Srsf5, Nr4a1, Pnp, Srp14, Mreg, Anxa5, Gm7334,
Fstl1, Rhox5, H1f2, 1200015M12Rik, Gm15085, Avpi1, Timp1, Ppib, Cd81, Cstb, Atf3, Serpine1, Rexo2, Tex13b, Tpm1, Csrp1, Ifrd1, Lgals3, Coxfa4, Ndn, Pcbp2, Ctsd, Rap1b, Pdcl3, Fat1,
Fbln2, Noct, Mrpl20, Pdgfa, Ptp4a2, Abracl, Myl9, Rps23, Zscan4a, Lgals1, Atp5mj, LOC100048552, Tor1aip2, BC080696, Tex19.1, Mtm1, Timm13, Mt2, Slc2a1, Mdh2, Dnaja1, Chit1, Rpl7a, Zfp560, Atp6v0c,
Tmco1, Ubc, H4c3, Bsg, Epha2, Cald1, Emp1, Id3, Acta2, Ctr9, Eif2s3y, H2bc13, Dad1, Tcstv6a, Sptan1, Timm10, Tram1, Zfp428, Scamp1, Bud31, Ppa1, GM3601, Tmsb4x, Phf5a, Fos,
Chordc1, Bex3, Polr1d, Gps1, Ift20, Rbp1, Srp9, Nptn, Sf3b5, Igf2, Cldn4, Actb, Selenop, Gna11, Med10, Pnp2, Zfp36, Pmaip1, Dusp6, Eif2b4, Sap18b, Hoxa1, Akr1a1, Snrpb, Suclg1,
Pycr2, Usp17la, Phlda1, Gabarapl2, Cox6b1, Hspa1b, BC031181, Gng5, Eif1ad6, Clu, Nodal, Sry, Tnc, S100a6, Cfl1, Anxa2, Hspb1, Alyreffm10, Cops9, Polr2l, Flna, Lxn, Llgl2, Grn, Cdkn1c,
Hdlbp, S100a4, Fbxo15, Sfr1, Gm4076, Cripto, Dnajb11, H2ac23, Acadvl, Nop14, AA645497, S100a10, Atp5f1d, Gnai2, Serpine2, Psmd14, Cbfb, Ppp1cc, F2r, Mest, Egr1, Atp5mc3, Tfb2m, Naa38, Dusp1,
Sqstm1, Cd44, Rnf149, Znhit3, Psap, H2bc4, Eif3g, Csnk2b, Nanog, Slc35b1, Polr2b, Nelfa, Rhox6, E430024C06RIK, Cdkn2a, Ltb, Psmb2, Bgn, Syce1, Btg2, Hmga2, Tmem14c, Vmp1, Gsto1, Mael,
Aga, Micos10, Oat, Atp5mc1, Serpinb6a, Itm2b, Actn4, Spint2, Socs3, Map1lc3b, Maged1, Ca2, Itm2c, Nefl, Hmgn2-ps1, Dusp5, Plin2, Igfbp3, Atp5pb, Eif1, Paip2, Lsm8, Psme2, Atp5mk, Dstn,
Fam169a, Gpx1, Ccn1, Eif1ad8, B2m, Eif4h, Sem1, Ndufa1, Brd2, Atp6v0e, Tex30, Hspa5, Utp4, Ccng1, Atp1a1, Calr, Mdm2, Bola1, Tagln, Romo1, Cycs, Mt1, Nedd8, Guca1a, Tmbim6,
Sparc, Zwint

Down-regulated or lower (273):
Mthfd1 Tex14 LOC630855 Prps1 Fblim1 Cdk4 Lmnb1 Sinhcaf Nup62 Snhg4 Rpl8 Eef1g Gm11847 Anp32e Tipin Slc3a2 Rpl22 Rpl4 Zfp229 Ooep 2410087M07Rik Pcbp1 Galk1 Rps6-ps4 Hspe1
Hnrnpa1 G3bp2 Gapdh Ash2l Dazap1 Ftl1 Tuba1b Lbr Rpl12 Dppa4 Lin28a Abcc4 2410006H16Rik Uba52 Tet1 Erdr1x Phlda2 Mcf2 Zfp982 Cox5a Rpl39l Banf1 Glod4 Uhrf1 Tcl1
Nipsnap1 Sdhb Matr3 Dbf4 Ckb Rpl35a Tcea1 Set Kpnb1 Tfap2c Tubb2b Nap1l1 L1td1 Dhx16 Idh3g Sarnp Carm1 Parp1 Rpl26 Dppa5a Insig1 Zfp991 Cacybp Sars1 Rest
Mcm5 Uba2 Cth Akap12 Eif4ebp1 Gab1 Gm13430 Tuba4a Gm8203 Sms Rcc2 Gm10923 Sox2 Ccnb2 Zfp979 Msh6 Ccnb1 AI503316 Uqcrc1 Eif4b Rps25 Psph Ech1 Hmgcs1 Rpl23a
Vars1 Vbp1 Dnajc8 Ssr2 Nhp2 Gm8615 Gas5 Eras Gm5643 Fabp3 Tcp1 Get3 Fkbp3 Echs1 Mcm3 Xrcc5 Rps18-ps6 Pabpn1 Bnip3 Eno1b Senp3 Smpdl3b Ube2c Ubald2 Mpdu1
Rpl7 Gadd45a Eprs1 Snrpa1 Serf2 Rabggtb Rpl36al Slc29a1 Cdt1 Rpa1 Mettl5 Pkm Gjb3 Hsp90aa1 Psat1 Rpl6 Fubp1 Hat1 1810009A15Rik Phc1 Rbbp4 Fbxo5 Rpl39 Uri1 Ifitm3
Hspd1 Pycr1 Klf2 Utp3 Slc25a39 Gm19579 Fau Manba LOC100503721 Rif1 Mcm2 Gsta4 Kpna2 Snhg1 Mybl2 Phgdh Nars1 Asns Gm12191 Pmm1 Apoe Rnaseh2b Rps13 Ywhae Rbmxl1
Pfn1 Gstp1 Hprt1 Dpy30 Rpl3 Nr0b1 Nupr1 Mcm6 Tdrd12 Hnrnpul1 Nedd4 Gm8096 U2surp Snhg6 Rpl17 Rps8 Chchd2 Mki67 Sqle Rpp25 Etfb Csrp2 Slc7a3 Zfp600 Ifitm2
Polr2m Rrm2 Sod2 AU018091 Pgk1 Dkc1 Mif Pold2 Tpi1 Gm16409 H3f5 Paics Mcm7 Naca BB182297 Anp32b Lap3 Ipp Ccne1 Rpl14-ps1 Plac8 Syce2 Ddx21 Klf10 Pgam1
Rps6-ps2 Eif4a2 Phf11d Morc1 Vdac1 Tkt H2ax Bccip Rpl35 Srm Ran Gars1 Samm50 Ptch1 Mapk3 Rsl1d1 Top2a LOC100044627 Chchd10 Sumo2 Hirip3 Enah Gmnn Snord47 Snrpn
Rps4l Mymx Ppid Plk1 Rps24 Igf2bp2 Dmrt1 Btf3 Ifitm1 Aldoa H3f3a Lars1 Spc24 Hnrnpd Gm10268 Snhg12 Tcfl5 Upp1 Khdc3 Sgo2a Ruvbl2 Chchd1 Nt5dc2
